Organism: Homo sapiens
Source: Harmonizome dataset LINCS L1000 CMAP Signatures of Differentially Expressed Genes for Small Molecules
Set type: small molecule perturbation
Association: gene-small molecule associations by differential expression of gene following small molecule perturbation
Measurement: gene expression by L1000 assay

Increased expression (36):
- 1060P11.3
- ASNS (asparagine synthetase (glutamine-hydrolyzing))
- ATF4 (activating transcription factor 4)
- BIK (BCL2 interacting killer)
- CBS (cystathionine beta-synthase)
- CDKN1B (cyclin dependent kinase inhibitor 1B)
- CEBPB (CCAAT enhancer binding protein beta)
- CEMIP (cell migration inducing hyaluronidase 1)
- CHAC1 (ChaC glutathione specific gamma-glutamylcyclotransferase 1)
- CSNK1E (casein kinase 1 epsilon)
- CSRP1 (cysteine and glycine rich protein 1)
- EIF4EBP1 (eukaryotic translation initiation factor 4E binding protein 1)
- EPHA3 (EPH receptor A3)
- FST (follistatin)
- GLS (glutaminase)
- HERPUD1 (homocysteine inducible ER protein with ubiquitin like domain 1)
- ID2 (inhibitor of DNA binding 2)
- IGL (immunoglobulin lambda locus)
- IRS2 (insulin receptor substrate 2)
- KLK10 (kallikrein related peptidase 10)
- KRT23 (keratin 23)
- LCN2 (lipocalin 2)
- MAFF (MAF bZIP transcription factor F)
- MMP12 (matrix metallopeptidase 12)
- MTHFD2 (methylenetetrahydrofolate dehydrogenase (NADP+ dependent) 2, methenyltetrahydrofolate cyclohydrolase)
- PHGDH (phosphoglycerate dehydrogenase)
- PSAT1 (phosphoserine aminotransferase 1)
- PTPRE (protein tyrosine phosphatase receptor type E)
- SH3YL1 (SH3 and SYLF domain containing 1)
- SHMT2 (serine hydroxymethyltransferase 2)
- SLC2A3 (solute carrier family 2 member 3)
- SLC7A5 (solute carrier family 7 member 5)
- TBC1D4 (TBC1 domain family member 4)
- TCF7L2 (transcription factor 7 like 2)
- WFDC2 (WAP four-disulfide core domain 2)
- WSB1 (WD repeat and SOCS box containing 1)

Decreased expression (32):
- NME4 (NME/NM23 nucleoside diphosphate kinase 4)
- FHL1 (four and a half LIM domains 1)
- CYP51A1 (cytochrome P450 family 51 subfamily A member 1)
- HBD (hemoglobin subunit delta)
- LRRC17 (leucine rich repeat containing 17)
- CAP2 (cyclase associated actin cytoskeleton regulatory protein 2)
- NHERF1 (NHERF family PDZ scaffold protein 1)
- H2AC6 (H2A clustered histone 6)
- ECM1 (extracellular matrix protein 1)
- NPY1R (neuropeptide Y receptor Y1)
- CLU (clusterin)
- RNF128 (ring finger protein 128)
- CD36 (CD36 molecule (CD36 blood group))
- MELK (maternal embryonic leucine zipper kinase)
- HBB (hemoglobin subunit beta)
- TPSB2 (tryptase beta 2)
- EFEMP1 (EGF-like fibulin extracellular matrix protein 1)
- CEACAM6 (CEA cell adhesion molecule 6)
- POLD4 (DNA polymerase delta 4, accessory subunit)
- CANT1 (calcium activated nucleotidase 1)
- GSTA1 (glutathione S-transferase alpha 1)
- ADH1B (alcohol dehydrogenase 1B (class I), beta polypeptide)
- TPSAB1 (tryptase alpha/beta 1)
- MPC2 (mitochondrial pyruvate carrier 2)
- AHNAK2 (AHNAK nucleoprotein 2)
- FABP4 (fatty acid binding protein 4)
- TCF4 (transcription factor 4)
- TNFRSF21 (TNF receptor superfamily member 21)
- PDCD4 (programmed cell death 4)
- RPA3 (replication protein A3)
- H1-2 (H1.2 linker histone, cluster member)
- PLA2G2A (phospholipase A2 group IIA)

Gene list: BRD-K70771662_11K-629S_NEU_24.0_h_10.0_um
